CPC003 PC3 6H-homosalate-10.0
Homo sapiens, Enrichr library LINCS L1000 Chem Pert

Set type: genes differentially expressed after treatment with a drug or compound
Resource: https://clue.io/

Up-regulated or higher (32):
ADCK2, ADGRB1, ALDH4A1, ARHGAP35, ARID3B, AURKA, BABAM2, BAHD1, BHLHE40, CCDC40, CCNF, CLDN7, CORO1A, CYP3A43, DLGAP2, EID1, EMC7, FZD1, GOLGA2, GPC4, HCG4B, HELLS, HESX1, IGHM, KIF18B,
MYCBP, PHKB, PIK3C3, PPP1R17, RABGAP1L, TBC1D31, TMED10

Down-regulated or lower (22):
- CAT (catalase)
- DCAF6 (DDB1 and CUL4 associated factor 6)
- DOCK6 (dedicator of cytokinesis 6)
- FTSJ1 (FtsJ RNA 2'-O-methyltransferase 1)
- INO80B (INO80 complex subunit B)
- KIF17 (kinesin family member 17)
- LEPR (leptin receptor)
- MAP2K2 (mitogen-activated protein kinase kinase 2)
- MEIS3P1 (Meis homeobox 3 pseudogene 1)
- MT1G (metallothionein 1G)
- NBR1 (NBR1 autophagy cargo receptor)
- NCR3 (natural cytotoxicity triggering receptor 3)
- NPHP4 (nephrocystin 4)
- NR0B2 (nuclear receptor subfamily 0 group B member 2)
- PHGDH (phosphoglycerate dehydrogenase)
- PLXDC1 (plexin domain containing 1)
- PRPF18 (pre-mRNA processing factor 18)
- RGS9 (regulator of G protein signaling 9)
- SLC29A1 (solute carrier family 29 member 1 (Augustine blood group))
- SLC5A6 (solute carrier family 5 member 6)
- TBC1D1 (TBC1 domain family member 1)
- TM4SF1 (transmembrane 4 L six family member 1)
